Tet1 KD mouse GSE26900 sample 2146
Mus musculus, Enrichr library Gene Perturbations from GEO

Study: GSE26900
Set type: genes differentially expressed after knockdown, knockout, mutation or overexpression of the named gene
Resource: http://www.ncbi.nlm.nih.gov/geo/

Up-regulated or higher (283):
Acaa1a, Acadm, Acly, Acot1, Acp6, Adat2, Ak4, Akap19, Aldh2, Aldoa, Anapc5, Anp32a, Arih2, Arl6ip1, Arl6ip4, Arln, Atp1a1, Atp1b1, Atp5f1b, Atp5f1c, Atp5mc3, Atp5mf, Bag1, BC002163, Bicral,
Btf3, Bub1b, Capn5, Castor1, Ccnd3, Cct4, Cd164, Cd81, Cd9, Cdc5l, Cdca3, Cdca8, Cenpa, Cenpt, Cenpv, Cggbp1, Chchd10, Cldn4, Cox4i1, Cox5a, Cox6a1, Cox6c, Cox7a1, Cox7a2l, Coxfa4,
Csnk1e, Csrnp2, Csrp2, Ctnna1, Cyp2s1, Dap3, Dnajc6, Dpm3, Dusp1, Echdc2, Eef1a1, Eef1g, Egr1, Ei24, Eif2b5, Eif2s2, Eif3f, Eif3l, Eif4a2, Eif4e2, Elovl5, Eno1, Erp29, Esco2, Esrrb,
Etfa, Etfb, Fabp3, Fam114a2, Fam162a, Fos, Gak, Galk1, Gapdh, Gfpt2, Ggnbp2, Gjb3, Glg1, Gm10052, Gm12816, Gm2a, Gm6548, Gm6988, Gpi1, Gpx4, Grb7, Grsf1, Gsta4, Gstp2, H2ac10,
H2ac12, H2ac13, H2ac15, H2ac22, H2ax, H3f3b, Hebp1, Higd2a, Hjurp, Hsd17b4, Hsp90ab1, Hspb1, Idh3g, Ifitm2, Igf2bp2, Igfbp2, Impdh2, Itpk1, Kdelr3, Kif23, Kit, Klf2, Klf4, Klf5, Klf9,
Kntc1, Lama1, Lamp1, Laptm5, Ldb1, Ldha, Lgals3, Llgl2, Lrrc34, Lsm4, Macroh2a1, Mfge8, Mgarp, Mix23, Mrpl23, Mrpl28, mt-Nd1, Mta3, Psap, Mtres1, Mybl2, Nanog, Ndrg1, Ndufa10, Ndufa13,
Ndufa6, Ndufa7, Ndufa9, Ndufab1, Ndufb3, Ndufb6, Ndufb8, Ndufs7, Ndufv2, Nfyb, Nherf1, Nme4, Noc2l, Nrm, Nupr1, Oat, Oma1, Ooep, Pabpc4, Park7, Parp1, Pbk, Pdgfa, Pfdn2, Pfkl,
Pgk1, Pgm2, Phc1, Pi4ka, Pigx, Pim3, Pkm, Plekha2, Pold2, Poldip2, Polr1h, Polr2f, Pou5f1, Ppia, Ppic, Prc1, Prr13, Psmd4, Psme4, Pttg1ip, Rab15, Rab25, Rdm1, Rnaset2b, Rpl12,
Rpl18, Rpl19, Rpl22, Rpl26, Rpl27a, Rpl28, Rpl32, Rpl36a, Rpl38, Rplp1, Rpn2, Rpp25, Rps10, Rps12, Rps13, Rps14, Rps16, Rps21, Rps25, Rps26, Rps29, Rps4x, Rps5, Rps6, Ruvbl2,
Scamp1, Scd1, Sdr39u1, Senp3, Septin2, Sfrp1, Sfxn1, Sgo2a, Slc2a1, Slc2a3, Slc52a3, Slc6a8, Sod2, Sorl1, Spint1, Srsf5, Strap, Stxbp2, Suz12, Tagln2, Taldo1, Tbx3, Tcl1, Tcp1, Tex19.1,
Tfap2c, Tfcp2l1, Tgm2, Thoc7, Thyn1, Tmem14c, Tmem184b, Tmem200b, Top2a, Tpd52, Trap1, Tuba1b, Tubb2b, Tubb4b, Ube2o, Uba52, Uck2, Ulk1, Upp1, Uqcrc1, Uqcrc2, Urah, Utf1, Vdac1, Vdac3,
Vps28, Wdr5, Wsb1, Zfhx2, Zfp296, Zfp36l1, Zfp42, Zfyve21

Down-regulated or lower (317):
Abhd17a, Acta2, Actb, Actg2, Adk, Akt1s1, Alyref, Anxa3, Anxa5, Aprt, Arglu1, Arrdc4, Atp6v0e, Atp6v1e1, Bax, BC003965, Bex4, Bgn, Bola2, Bscl2, Cbx3, Ccdc86, Ccn2, Ccnd1, Cct3,
Cct8, Cdkn1c, Cdt1, Cebpb, Cetn3, Chchd4, Cldn6, Clns1a, Clpp, Col5a1, Commd4, Cops3, Cox10, Crip2, Cyb5b, D8Ertd738e, Dctpp1, Ddx39b, Dnmt3b, Dppa3, Dppa5a, Dpy30, Dtymk, Dynll1, Eef1akmt1,
Eef1d, Eif1a, Eif2a, Eif3g, Eif4a1, Eif4h, Eif6, Emp1, Etf1, Etv2, Ext1, F2r, Fbln2, Fbxo15, Fdps, Fen1, Fiz1, Fkbp11, Fkbp4, Fkbp9, Fth1, G3bp1, Gab1, Gadd45g, Gar1,
Gars1, Gdf3, Get3, Gfus, Gja1, Glrx5, Gpx1, Gspt1, Gstm2, Gsto1, H2ac20, H2ac7, H2az1, H2bc7, H3c6, H3f3a, H4c1, Hint1, HIST1H2AP, Hmga1, Hmgn1, Hnrnpab, Hnrnpm, Hspe1, Hyal2,
Ifitm1, Ifitm3, Igf2, Immt, Imp4, Impact, Inhba, Isy1, Jmjd6, Jpt1, Krt8, Krtcap2, Lefty1, Lefty2, Lgals1, Lox, Lsm5, Luc7l3, Lypla2, Maf1, Maged1, Mak16, Mapre1, Mat2a, Mbd3,
Mcm2, Mcm5, Mcts1, Mgp, Mien1, Mns1, Morf4l2, Mrpl12, Mrpl34, Mrpl40, Mrpl53, Mrps12, Mrps17, Mrps7, mt-Cytb, Mt1, Mtch1, Mthfd2, Myl6, Myl9, Naa10, Nap1l1, Ndufa2, Nfyc, Ngdn,
Nhp2, Nme1, Nme2, Nop56, Nop58, Npm1, Npm3, Npm3-ps1, Nt5dc2, Nubp2, Nudc, Nudt19, Nup210, Oaz1-ps, Odc1, Pabpn1, Pcbp1, Pcbp4, Pdia4, Pdpn, Pfn1, Pgp, Phb2, Phf5a, Phlda2,
Pla2g1b, Plrg1, Polr1g, Polr2h, Polr2j, Polr2l, Pou3f1, Ppa1, Ppid, Ppil1, Ppm1g, Ppp1ca, Ppp1r11, Ppp1r18, Ppp2ca, Ppp4c, Prdx2, Prdx4, Prelid3b, Prmt1, Prmt5, Prnp, Prpf19, Prps1, Psma2,
Psmb1, Psmb10, Psmb3, Psmb4, Psmc3, Psmc4, Psmc5, Psmd1, Puf60, Pum3, Pycr2, Rab11b, Rab2a, Raly, Ranbp1, Rangrf, Rbpms2, Rlim, Snurf, Rnf44, Rnu6, Rpl10a, Rpl13a, Rpl23, Rpl36al,
Rpl37, Rpl41, Rpl9, Rpp25l, Rps2, Rps27a, Rps27l, Rps3, Rps9, Rrp12, Rrp15, Rrp9, Rsl1d1, Rsl24d1, Rtl8a, Ruvbl1, S100a11, Sae1, Sbds, Scamp4, Selenoh, Selenos, Serbp1, Serpinh1, Sf3b5,
Sgk1, Sif1, Slc25a5, Slc35a4, Slc7a3, Smn1, Sms-ps, Snrpd2, Snrpg, Sod1, Spink1, Srm, Srrt, Srsf1, Srsf9, Ssu72, Stab1, Stip1, Sumo2, Supt6, Syvn1, T, Tatdn2, Tbcb, Tceal8,
Tcf7l1, Tet1, Tfdp1, Thap11, Thy1, Timm8a1, Timp1, Timp2, Tlk1, Tmbim6, Tmem126a, Tmem238, Tmsb10, Tnfaip1, Tnfrsf12a, Tpm1, Tpm4, Tra2a, Trappc4, Trh, Trim71, Trir, Trmt61a, Tuba1a, Tubb5,
Twf2, Txnip, Txnl4a, Tyms-ps, Ubb, Ube2l3, Uqcrh, Vcp, Vim, Wdr1, Wdr74, Ybx1, Zcrb1, Zmynd8, Znrd2, Zscan10, Zyx
